# LJP006 HME1 24H-ZSTK-474-3.33

Organism: Homo sapiens
Source: Enrichr library LINCS L1000 Chem Pert
Set type: genes differentially expressed after treatment with a drug or compound
Resource: https://clue.io/

Up-regulated or higher (123):
- SQSTM1 (sequestosome 1)
- SOS2 (SOS Ras/Rho guanine nucleotide exchange factor 2)
- PLCB4 (phospholipase C beta 4)
- AHNAK2 (AHNAK nucleoprotein 2)
- DNAJB2 (DnaJ heat shock protein family (Hsp40) member B2)
- ZNF91 (zinc finger protein 91)
- VAT1 (vesicle amine transport 1)
- SPOCK1 (SPARC (osteonectin), cwcv and kazal like domains proteoglycan 1)
- WDR19 (WD repeat domain 19)
- SEC14L1 (SEC14 like lipid binding 1)
- KDM5A (lysine demethylase 5A)
- LAMB2 (laminin subunit beta 2)
- FYN (FYN proto-oncogene, Src family tyrosine kinase)
- SPON2 (spondin 2)
- DKK3 (dickkopf Wnt signaling pathway inhibitor 3)
- ACKR3 (atypical chemokine receptor 3)
- NAP1L1 (nucleosome assembly protein 1 like 1)
- ST6GALNAC2 (ST6 N-acetylgalactosaminide alpha-2,6-sialyltransferase 2)
- SOD2 (superoxide dismutase 2)
- EGR3 (early growth response 3)
- MXI1 (MAX interactor 1, dimerization protein)
- GSN (gelsolin)
- OLFM4 (olfactomedin 4)
- AHNAK (AHNAK nucleoprotein)
- NR4A2 (nuclear receptor subfamily 4 group A member 2)
- CLU (clusterin)
- ITPR3 (inositol 1,4,5-trisphosphate receptor type 3)
- CST1 (cystatin SN)
- HMGA2 (high mobility group AT-hook 2)
- GABARAPL1 (GABA type A receptor associated protein like 1)
- F13A1 (coagulation factor XIII A chain)
- TIMP2 (TIMP metallopeptidase inhibitor 2)
- CREBL2 (cAMP responsive element binding protein like 2)
- KRT17 (keratin 17)
- CFD (complement factor D)
- TPP1 (tripeptidyl peptidase 1)
- MAP1B (microtubule associated protein 1B)
- IDS (iduronate 2-sulfatase)
- LTA4H (leukotriene A4 hydrolase)
- CARMIL1 (capping protein regulator and myosin 1 linker 1)
- JARID2 (jumonji and AT-rich interaction domain containing 2)
- BTG1 (BTG anti-proliferation factor 1)
- SLC12A2 (solute carrier family 12 member 2)
- RIOK3 (RIO kinase 3)
- RB1CC1 (RB1 inducible coiled-coil 1)
- ATF3 (activating transcription factor 3)
- GPX4 (glutathione peroxidase 4)
- EIF4B (eukaryotic translation initiation factor 4B)
- KLHL24 (kelch like family member 24)
- AOX1 (aldehyde oxidase 1)
- NUAK1 (NUAK family kinase 1)
- MMP1 (matrix metallopeptidase 1)
- DMAC2L (distal membrane arm assembly component 2 like)
- GREM1 (gremlin 1, DAN family BMP antagonist)
- TRIM22 (tripartite motif containing 22)
- MME (membrane metalloendopeptidase)
- EFHC1 (EF-hand domain containing 1)
- PPL (periplakin)
- MAGEA3 (MAGE family member A3)
- DST (dystonin)
- COL4A5 (collagen type IV alpha 5 chain)
- PLEKHA5 (pleckstrin homology domain containing A5)
- F2RL1 (F2R like trypsin receptor 1)
- SERINC1 (serine incorporator 1)
- HBP1 (HMG-box transcription factor 1)
- DARS1 (aspartyl-tRNA synthetase 1)
- DDX3Y (DEAD-box helicase 3 Y-linked)
- OPTN (optineurin)
- RND3 (Rho family GTPase 3)
- AP3S1 (adaptor related protein complex 3 subunit sigma 1)
- MYO6 (myosin VI)
- NDRG1 (N-myc downstream regulated 1)
- C1RL (complement C1r subcomponent like)
- EIF5A (eukaryotic translation initiation factor 5A)
- EGFR (epidermal growth factor receptor)
- LAMC2 (laminin subunit gamma 2)
- TFPI2 (tissue factor pathway inhibitor 2)
- RPS6KA2 (ribosomal protein S6 kinase A2)
- LAMB3 (laminin subunit beta 3)
- EMP1 (epithelial membrane protein 1)
- IFITM1 (interferon induced transmembrane protein 1)
- STOM (stomatin)
- IGF2BP2 (insulin like growth factor 2 mRNA binding protein 2)
- AMIGO2 (adhesion molecule with Ig like domain 2)
- SAT1 (spermidine/spermine N1-acetyltransferase 1)
- AGTPBP1 (ATP/GTP binding carboxypeptidase 1)
- IRS1 (insulin receptor substrate 1)
- GBP2 (guanylate binding protein 2)
- LMOD1 (leiomodin 1)
- NPDC1 (neural proliferation, differentiation and control 1)
- AREG (amphiregulin)
- NBR1 (NBR1 autophagy cargo receptor)
- CCN1 (cellular communication network factor 1)
- IGF1R (insulin like growth factor 1 receptor)
- IGBP1 (immunoglobulin binding protein 1)
- TUBA1A (tubulin alpha 1a)
- ABCA1 (ATP binding cassette subfamily A member 1)
- RAP1GAP2 (RAP1 GTPase activating protein 2)
- LEPROT (leptin receptor overlapping transcript)
- N4BP2L1 (NEDD4 binding protein 2 like 1)
- LAMA3 (laminin subunit alpha 3)
- TFPI (tissue factor pathway inhibitor)
- CD55 (CD55 molecule (Cromer blood group))
- CD9 (CD9 molecule)
- CELF2 (CUGBP Elav-like family member 2)
- ANXA1 (annexin A1)
- ERCC1 (ERCC excision repair 1, endonuclease non-catalytic subunit)
- TNFSF10 (TNF superfamily member 10)
- DUSP4 (dual specificity phosphatase 4)
- GAA (alpha glucosidase)
- USP6NL (USP6 N-terminal like)
- LMBRD1 (LMBR1 domain containing 1)
- MAFF (MAF bZIP transcription factor F)
- IRS2 (insulin receptor substrate 2)
- ANXA4 (annexin A4)
- YPEL5 (yippee like 5)
- PBXIP1 (PBX homeobox interacting protein 1)
- SCG5 (secretogranin V)
- IFI6 (interferon alpha inducible protein 6)
- CCN2 (cellular communication network factor 2)
- CDIPT (CDP-diacylglycerol--inositol 3-phosphatidyltransferase)
- GRN (granulin precursor)
- CTSF (cathepsin F)

Down-regulated or lower (129):
ACAT2, AKAP7, ASF1B, ASPM, ATAD2, AURKA, AURKB, BAG3, BCHE, BIRC5, BUB1, CA12, CCDC86, CCL19, CCNA2, CCNF, CCT2, CDC20, CDC25A, CDC6, CDCA3, CDCA8, CDK1, CDKN3, CENPA,
CENPE, CENPF, CEP55, CHORDC1, CIT, CKS1B, CKS2, CRABP2, DBF4, DBI, DDIT4, DDX39A, DEPDC1, DHCR7, DHRS2, DLGAP5, DNAJC9, DTL, EBP, EZH2, FEN1, FOXM1, GAS1, GCLM, GINS1,
GINS2, GTSE1, H2AX, H4C3, HJURP, HMGCS1, HMMR, HOXC6, HSPH1, IDI1, IGFBP4, INSIG1, KCNE4, KIF14, KIF15, KIF18B, KIF20A, KIF4A, KPNA2, KRT19, LMNB1, LMO4, LRRC59, LSM4, MAD2L1,
MCAM, MCM10, MELK, MKI67, MSMO1, MTERF3, MYBL1, NAT1, NCAPG, NCAPG2, NCAPH, NEB, NEIL3, NEK2, NES, NET1, NPY1R, NUSAP1, PBK, PCLAF, PHGDH, PLK1, PRC1, PTTG1, RACGAP1,
RAD54B, RFC5, RGS1, RRM2, SCARB1, SCD, SDF2L1, SHCBP1, SKP2, SLC16A3, SMC2, STEAP1, SUV39H1, TACC3, TIMELESS, TK1, TMPO, TOP2A, TPX2, TRA2B, TRIP13, TSPAN13, TTK, TUBG1, UBE2C,
UBE2S, VRK1, YKT6, ZWINT
